Organism: Homo sapiens
Source: Enrichr library Drug Perturbations from GEO
Set type: genes differentially expressed after treatment with a drug or compound
Resource: http://www.ncbi.nlm.nih.gov/geo/

Up-regulated or higher (289):
MATN2, TFAP2A, SESN2, TSPAN10, MIR198, TRAK1, PTENP1, KLHDC1, GTF2A1L, SAMD9L, PCDHB11, P2RX7, ABAT, HNMT, ING4, GTF2IRD2B, ENOX1, GLUL, ADCY2, MLANA, BCAN, ATG14, TRPM1, NAV3, KANSL1L,
ADHFE1, GRIK2, POLK, GRN, MOB3B, ETS1, NRBP2, OTUD1, NBR2, BBS5, UGT2B7, C12orf76, C21orf91, JMY, ABCB5, TGFBR2, NCKAP5, RALGPS2, STARD13, CPED1, PPP2R2B, CRYAB, RASGRP3, COL24A1, CYBRD1,
GPM6B, TOM1L2, PTEN, OR11H12, ZNF536, GASK1B, PLP1, STX7, VEPH1, HBP1, MAP2, RBMS2, EDNRB, CA8, PAIP2B, SPMIP4, SLITRK6, PLD3, ARPC4-TTLL3, TNFRSF14, PRICKLE2, MBP, TRIM63, PTPRM, DNAJB5,
SWT1, WDR19, DCT, SGCD, ITGA2, TTLL1, INPP5B, CCDC159, HSD17B14, TMEM117, UGT2B10, DENND5B, ANTXR1, TBCK, ATOSA, NIBAN1, KLHL24, FOS, RNF122, UTS2B, OLFM2, EDIL3, DPYSL3, ERV3-1, ABLIM3,
MMP2, PLK2, CRYL1, TYR, PRDM7, TMEM232, SEMA3C, GSTA4, APOE, PNRC1, C1S, NOP53, TMOD2, AAMDC, MCC, CTSF, PCDHB16, PIK3R3, GABBR1, ADD3, ZNF559-ZNF177, AMZ2P1, EPAS1, FGF7P6, CA5B,
CRTAC1, ARID5B, ASPA, MAPT, CABLES1, ALDH6A1, CALCOCO1, ZEB2, BBS1, PKD2, SULT1C2, GPR158, MLPH, LOC401320, RFTN2, PLXNB1, ID2, TCP11L2, KCNE4, BEST1, NREP, DDIT3, BCAS3, ANKRD13C-DT, ZNF429,
CARF, ZC3H6, KCNN2, ZNF512, ARHGAP24, BMP1, CTSO, TOX, YPEL5, TMOD1, AMY2B, RHOBTB3, ANGPTL7, HYKK, JUN, ANK3, DLX5, IFT80, VPS39, TGDS, ID3, IRS2, MFGE8, KDM4A, SORBS1,
PCDHB5, ATRNL1, BBS2, CITED1, CITED2, PTPN13, CTH, MLIP, TMEM140, HEXA, SNAI2, LGI3, NAALADL2, APLF, ST8SIA6, AMY1A, CPM, ARMC9, LYPD6, CLCN7, AHCYL2, CCN2, LAMB2, CD99L2, ZNF737,
ARSA, STK32A, TFAP2A-AS1, LAMA2, EFCAB7, RHOJ, PCDHB9, PRUNE2, PCIF1, FMO4, KLHL41, FIG4, CYP27A1, CCDC146, SEMA3D, GALNT3, PCSK2, ZNF713, FAXDC2, PER3, CERT1, FHIT, LBH, PCDHB10, TIMP2,
SLC25A27, CFAP61, BMF, DET1, AMBN, BDH2, ADSS1, OR4F29, KCNAB2, DACT1, LRRTM4, GABRA3, EMP1, EPS15, LRP1, RPE65, C1orf198, PDK2, CPQ, LOC100134822, HAPLN3, YPEL1, CADPS, CDKL5, CPS1,
SENP7, MR1, FKBP7, HEBP1, PRKAB2, SORL1, SESN3, TPP1, ZNF528, TNS1, ST6GALNAC2, PDZRN3, STAT2, LYST, CREBRF, MYLIP, ZNF608, CCDC30, YPEL2, WBP1, LOC84214, FBXL2, TYRP1, ARHGEF3, PLSCR4,
GPC3, LINC00518, KCNJ13, RBMS3, NUPR1, KANK2, NHLRC3, FOXN3, BRD10, ZNF106, PRELP, NAIP, DDR2, TMEM198B

Down-regulated or lower (311):
ABCE1, ACAT2, ACSL3, ACTN1, ADGRE5, ADGRF3, AGMO, ANKS1A, ANO4, AP1S3, ARHGAP18, ARHGAP29, ARHGAP6, ART3, ASF1B, AUNIP, BAG2, BDNF, BFSP1, BLM, BMP8B, BRI3BP, BRIX1, BYSL, C1QTNF3,
C1QTNF3-AMACR, C2CD2, CCDC86, CCL20, CCNE1, CCNE2, CCR1, CCT2, CD96, CDC25A, CDC42EP3, CDC45, CDC6, CDCA7, CDKN1A, CEACAM1, CEMIP, CEMIP2, CENPH, CFAP20DC, CGAS, CHAC2, CHEK1, CHN1, CHRM3,
CHRNA5, CKB, CKMT1A, CLSPN, COTL1, CSF2RA, CSGALNACT1, CSPG4, CTDSPL, CTHRC1, CTNNAL1, CTPS1, CXADR, CYB5R2, DCBLD2, DCSTAMP, DCTPP1, DCUN1D5, DDAH1, DDIAS, DDX21, DHCR24, DHCR7, DIRAS2, DSCC1,
DTL, DUSP6, DYNLT2B, E2F8, EBF3, ECE1, ECM1, EEF1E1, EGR3, ELMO1, ELOVL2, ELOVL6, EMB, ERCC6L, ERRFI1, ETV1, ETV4, ETV5, EXO1, FABP5P3, FAM3C, FASN, FASTKD1, FCER1G, FCGR2A,
FCGR2C, FCRLA, FGFRL1, FHOD1, FKBP9P1, FURIN, GABRA5, GALE, GCNT1, GINS2, GINS3, GINS4, GJB1, GLDC, GLRX, GMNN, GPAT3, GREB1L, GTPBP4, H2AC14, HAPLN1, HEG1, HEY1, HK1, HMBS,
HMGA2, HPRT1, HSPA4L, IER3, IGFBP5, IL13RA2, IL1RAP, INPP5F, ITGA3, ITGB3, ITIH5, ITIH6, KCNQ5, KIAA0040, KITLG, KRT18, LAMA1, LDLR, LIF, LINC00326, LONRF2, LPXN, LRP8, LTV1, LYAR,
LYZ, MAD2L1, MAGEA1, MAGEA4, MAMDC2, MANSC1, MAP2K3, MAP6D1, MCM10, MCM4, MCM5, MCM6, MCM7, MCUB, MERTK, MFSD2A, MIMS1, MIR19B1, MIR622, MIX23, MMP16, MMP8, MRAP2, MRGPRX4, MRTO4,
MYBL2, MYO19, NCR3LG1, NIP7, NIPA1, NME1-NME2, NOCT, NOLC1, NOP16, NOP2, NRROS, NT5E, NUP50, ORC1, ORC6, P3H2, PCLAF, PCNA, PDSS1, PFKFB4, PHLDA2, PIGW, PKMYT1, PLA1A, PLA2G7,
PLAUR, PLCB4, PLPP3, PLS1, PNP, POLA2, POLE, POLE2, POLR1B, POLR3G, POLR3K, POP1, PPAT, PPIF, PRKAA2, PRRX1, PUM3, PVR, PXYLP1, RAB17, RAD51, RFC3, RIMKLA, RLBP1, RND3,
RNF125, RNF157, RPP40, RPS6KA1, RRM2, RUBCNL, S100A16, S100A3, SEC14L2, SEH1L, SERPINA3, SERPINB8, SFXN1, SH2B3, SH3TC2, SLC16A6, SLC1A1, SLC20A1, SLC25A15, SLC25A19, SLC26A2, SLC27A3, SLC35F2, SLCO4A1, SLCO5A1,
SMAGP, SNAI1, SNORA56, SNORA74A, SNORA75, SNORD14E, SNORD20, SNORD4A, SNRPB2, SNX10, SOD3, SPATS1, SPP1, SPRR2D, SPRY1, SPRY4, STARD4, STC1, STEAP3, STK17A, STK32B, TCAF2, TENT5C, TESC, TFAP2C,
TIAM2, TIMM17A, TIPIN, TLCD1, TLR6, TM4SF1, TM4SF19, TMC7, TMEM255B, TMEM87B, TMX4, TNC, TNFAIP3, TNFRSF11B, TNFRSF12A, TPD52L1, TRIB1, TRIM51, TRIP13, TRPM8, TRPV2, UBASH3B, UBE2T, UCHL5, UCN2,
UNC13A, UPP1, USP53, UXS1, VARS1, VGF, WDR3, XRCC2, YRDC, ZNF485, ZNF860

Set: PLX4032 DB05238 human GSE54711 sample 2556
Study: GSE54711
